CRCGN013_HEPG2_24H:M15
Homo sapiens, Harmonizome dataset Carcinogenome Chemical Perturbation Carcinogenicity Signatures

sodium (e)-4-hydroxy-3-((4-sulfonatonaphthalen-1-yl)diazenyl)naphthalene-1-sulfonate 5.47 um perturbation at 24 h in HEPG2 (Carcinogenome)

Set type: small molecule perturbation
Association: gene-small molecule perturbation associations by differential expression of gene following small molecule perturbation
Measurement: gene expression by L1000 assay

Increased expression (23):
- CHMP6 (charged multivesicular body protein 6)
- NUDT9 (nudix hydrolase 9)
- RAB21 (RAB21, member RAS oncogene family)
- GNAI2 (G protein subunit alpha i2)
- CYCS (cytochrome c, somatic)
- E2F2 (E2F transcription factor 2)
- PLS1 (plastin 1)
- UBQLN2 (ubiquilin 2)
- PHKG2 (phosphorylase kinase catalytic subunit gamma 2)
- STK10 (serine/threonine kinase 10)
- COPS7A (COP9 signalosome subunit 7A)
- CARMIL1 (capping protein regulator and myosin 1 linker 1)
- P4HTM (prolyl 4-hydroxylase, transmembrane)
- CCNA1 (cyclin A1)
- EGF (epidermal growth factor)
- GSTZ1 (glutathione S-transferase zeta 1)
- GPER1 (G protein-coupled estrogen receptor 1)
- CEP57 (centrosomal protein 57)
- DIPK1A (divergent protein kinase domain 1A)
- SSBP2 (single stranded DNA binding protein 2)
- DNAJC15 (DnaJ heat shock protein family (Hsp40) member C15)
- MLLT11 (MLLT11 transcription factor 7 cofactor)
- CDKN1B (cyclin dependent kinase inhibitor 1B)

Decreased expression (16):
PCNA HSD17B11 FAIM CD320 ZNF586 LDHD CNDP2 IARS2 TLCD3A TRAPPC3 GNAS ZMIZ1 MAP4K4 TXNRD1 OXA1L SUPV3L1
